Gene list: CPC014 HEPG2 6H-hy-50878-10.0
Species: Homo sapiens
Database: Enrichr library LINCS L1000 Chem Pert
Set type: genes differentially expressed after treatment with a drug or compound
Resource: https://clue.io/

Up-regulated or higher (71):
ABCA1, ABCF1, ACAP1, ACO2, AGK, ANKRD10, ANKRD17, ANKRD36BP2, AQP1, ARHGAP25, ASMT, ATP2C1, ATXN7L1, BAP1, BATF, BNC2, C5AR1, C6orf62, CALU, CAPZA2, CAST, CCDC92, CCHCR1, CCNC, CCND3,
CCNF, CCT8, CD48, CD84, CELF3, CEP135, CHPF2, CLDN7, CTDSPL, DDX10, DEPDC1, DERA, DHRS12, DLG3, DNAI2, DRD1, EGFR, EIF4E2, EPS15, ESR1, FN1, GAPDH, GCFC2, GCNT2, GDI2,
GJB1, GM2A, GOLGA1, H4C4, HCG4, HIGD2A, HMG20B, HOXB8, ICAM1, KAT6A, KCNK1, KIF5C, MATR3, P4HTM, PSMD10, PTPRK, RAB11FIP2, SORBS3, TBC1D9, USP14, XPNPEP1

Down-regulated or lower (98):
ABAT, ACTL7A, ADCY9, ADI1, AKAP13, ALDH9A1, ALDOA, ALG12, AMACR, ANK1, ANK2, ART3, ASPH, ATP6V1C1, ATP6V1D, ATP8B2, BCAP29, BPHL, BZW1, CD84, CDC16, CDK10, CEP76, CHST5, CLEC1B,
COL4A3, COPZ1, CYP2E1, DAPK1, DKFZP434A062, DLX5, DNAI1, DRAP1, DTX2, ECEL1, EFCAB11, EPAS1, EPHA3, EPS8, GAS2L1, GJB3, GML, GPD2, GPX1, GZMK, H2BC8, HDLBP, ID4, IGFALS, IL1B,
ISL1, ISYNA1, ITGB3, ITPR1, KAT7, KAZN, KHDRBS3, LDAH, MAP2K2, MAPK13, MEIS3P1, MTCL1, MTMR7, NBR1, NCR3, NPBWR2, NR1H2, NR2F6, NRAS, NRG1, NSMCE4A, NUP188, PLEKHH3, PMP22, PMPCA,
PNLIPRP2, POGLUT2, PPP1R14B, PPP6R1, PRDX3, PRPF18, PRY, RARB, RNPS1, SOS2, ST3GAL6, TCP11L1, TEAD3, TRAM2, TRIM38, VAMP1, WWC2, ZCCHC24, ZNF10, ZNF669, ZNF93, ZRSR2, ZYX
